EDNRB knockdown 96h PC3
Homo sapiens, Enrichr library L1000 Kinase and GPCR Perturbations

Set type: genes differentially expressed after knockdown, knockout, mutation or overexpression of the named gene
Resource: https://clue.io/

Up-regulated or higher (300):
CEACAM3, RPGR, TTTY15, PKP1, PIN1P1, ADCY9, DUSP26, MST1, DDX3Y, DDA1, CCDC51, CDKN1A, BMP8A, JAK3, TSPO2, JPH2, PLK2, COX5A, HBQ1, TPSD1, NR3C2, LOC80054, PNRC1, FLJ11292, TULP1,
TNFRSF10C, CSNK1E, PCGF1, MED27, PPBPP2, ERC2-IT1, NDUFB4, FUT9, DDR1-DT, PGP, DRICH1, TMEM94, PDCD6, C8orf44, THAP3, IL15RA, ZNF639, PDX1, DAPP1, ATP11A, ARSF, DNAJC6, LDB1, CEND1, ZNF160,
ANGPTL3, DPYSL4, CBX8, CDKN2D, ZNF768, PRKAG2, HAO2, HEPH, IKZF1, MGRN1, DNAJB5, ZNF335, POU2F2, TRBC1, PTPN21, IGHG1, RFX1, SIX2, SACK1E, IGFALS, RPL35A, RUNDC3A, MAP3K3, LDAH, RSL24D1,
CASP2, TAOK1, KCNK7, DDN, SSTR5, DHDDS, TCP10L, N4BP2L2-IT2, ZNF771, CNPY3, IGHM, PDCD1, LOC100131825, XDH, CASP4, DYRK3, GDF11, SCIN, ZXDC, PDYN, PHAF1, MTHFR, SCN11A, OR6A2, CD209,
RHPN1-AS1, TFF2, PRO2964, NCAPH2, KSR1, RPL15, SRD5A3, GPR173, IL23A, DCAF4, DGUOK, C22orf31, CMKLR1, FRMPD4, DSTN, GRIK5, PTMS, NCLN, BRF1, ANGPT4, CLTB, HTR1A, MYH14, MAML3, MAFK,
GLP1R, RASGRP2, CASP5, ZFHX2, KCNG2, SLC28A1, SIX5, GATB, KIR2DS4, MBD1, SNAI1, FOXL1, LOC100131532, ACTL6B, KCNA6, LOC730227, ADAM18, NEUROG3, S1PR2, DNAAF8, KCNV1, GRK1, CCDC40, SLC18A3, ARMC7,
ZNF529, IDUA, RBP3, GFRA1, PCDHB6, EDN3, UCP3, LTC4S, FFAR3, EFNA4, MARCHF5, FBXO46, APOBEC1, ZNF688, RNASEL, AGAP2, ECHDC2, BRINP1, LHX5, ALPI, SPAG8, SDS, LOC647070, PNPLA3, SEC14L5,
TYROBP, ADAMTSL2, LOC100272216, CXCL6, RGS6, SP100, KIR2DL1, EGR1, NT5C, TUT1, MRPS27, CASZ1, STAG3L1, TNFSF12, TMEM164, DDIT4, LOC284244, ZNF12, RAP1GAP, MBTD1, CYRIB, GJD2, IBA57, SRD5A2, MYH8,
IL18RAP, BAIAP2, TRBC2, FEZF2, CBLB, MYL9, B9D1, ITGA2, PCDHA10, PCDHB1, E2F2, TOR1B, ZNF446, MMADHC, SIPA1L1, ZSCAN2, SLC67A1-AS, WRAP53, MAP1A, ABCB8, S100A1, GRIN1, UBAC1, SPEF1, SIPA1L3,
RYR2, CCIN, FCHO1, S100A5, CHRNE, MYO1C, KDM6B, INO80D, DDX51, EIF1AY, TAX1BP1, BMP7, LOC92249, ZNF780B, CARS1, BAP1, TBL1Y, TEX13B, MKRN3, FAF2, CEMP1, ZFTRAF1, HAPLN1, RPL13, TTLL5,
NCS1, CEP131, PELO, RAB6B, PAX3, CDK3, METTL5, TEDAR, TRIM15, SIGLEC7, MINK1, PLEKHA2, EPHA7, GNAZ, A4GALT, ARHGAP6, SHC3, TAF1C, AGO2, GNL3LP1, CC2D1A, F11, RARB, NENF, HAUS2,
HOXA7, PITX3, ABCC5, AGER, OR2J2, CDR1, FAM182B, KCNQ3, ALDH1L1, PHF20L1, PRSS8, DYNC2I1, PSMD10, PRLH, SYTL2, NOP14-AS1, XYLB, SPATA1, METTL9, CYP2A7P1, HCN4, REPS1, RPS8, TNPO2, CCDC57

Down-regulated or lower (300):
ABCF3 ACP2 ADH7 AHCYL1 AHDC1 ANKRD34C ARHGAP24 ARPIN ASIC2 ASPM ATG5 ATIC ATP6V0A2 B3GAT1 BAIAP2L2 BLZF1 BMP8B BMPR1B BORA BRCA1 BRD7P3 BUB1 C1orf21 CAMK4 CARD9
CCL22 CCNB1 CCR5 CD58 CDC25A CDCA3 CDK1 CDK12 CDKAL1 CDKN3 CENPM CEP192 CHD1L CHEK2 CLEC1B CLEC2D CLN3 CLTA COL9A3 COLEC10 COMT CPSF6 CSK CSTF1 CTNND2
CTRC CTRL CYLC1 CYP3A7 DBF4 DCT DDX19A DENND4A DENND4B DHX29 DHX30 DLEU2 DMD DTWD1 EDAR EEF1E1 EIF2S2 EMSY EPB41L4A ERP44 EXOSC2 EZH1 F2RL3 FAM174B FAM186A
FAM234B FAM66D FANCG FERRY3 FEZ2 FGA FKTN FOXL2 FTSJ3 GABRA6 GALT GFM1 GGPS1 GMFB GP5 GP6 GPATCH2 GPC5 GPR107 GTF2F1 GTF2H1 GTF3C3 GUSB GZMK HDAC6
HIRIP3 HMGB1 HSF2BP HTRA2 IGHV5-78 INF2 IST1 KARS1 KCNAB3 KIF15 KIF18A KIF20B KIF23 KIF2C KIF3B KLF8 KMO KNG1 KRT35 KRT83 KRTAP2-4 LARP7 LATS1 LDHB LGALS2
LIG1 LINC01587 LOC100130331 LOC100506469 LOC100507619 LOC81691 LUC7L3 MAGEA11 MAN1A2 MCF2L2 MCM2 MCM9 METTL22 MGAT4C MIEF1 MIF MMP20 MORC1 MOSPD2 MRPL40 MRPS16 MRPS2 MS4A5 MSH4 MTO1
MTSS1 MYBL2 MYO19 NAA11 NALF2 NFE2L2 NOP56 NOX3 NPY4R NRF1 NSUN7 NUDT7 NUP85 NXT1 OPRM1 OR2W1 OR52A1 ORMDL2 OSBPL11 PARN PCBD1 PCBP1 PDHA1 PDS5B PHLPP2
PICALM PKNOX2 PLA1A PLOD1 PNLIPRP1 POU3F2 PPEF2 PPFIA1 PPP1R3A PPP2R5A PPY PRKAA1 PRO2012 PRR3 PTENP1 PTGER3 PTPN9 PTPRJ RAB3GAP2 RAD51 RANBP3 RARS2 RASA3 RBBP6 RBM26
RBM6 RBMXL2 RETSAT RFC2 RINT1 RIOX1 RIPK2 ROBO4 ROR1 RPAP1 RPL13A RPL18 RPL37 RPL39 RPL39L RPL7A RPL9 RPLP0 RPP14 RPS12 RPS13 RPS15 RPS16 RPS18 RPS23
RPS24 RPS3A RPS6 RRH RTCA RTCB RUNX1T1 SAGE1 SAMSN1 SCN7A SEC31B SEMA4D SERINC3 SERINC5 SF3A1 SFRP1 SGCB SH3BP2 SH3YL1 SIRPB1 SIRT7 SKIC8 SLC13A2 SLC16A10 SLC25A11
SLC4A8 SLC6A2 SNRPA1 SNX4 SPAG7 SPC25 SPINT3 SPOUT1 SPTLC1 SPTLC2 STAM STAMBPL1 STUM SUV39H2 SYCP1 TAS2R7 TEDC2 TERF2 TFCP2 THAP11 THUMPD1 TIA1 TIMM17A TMEM80 TMEM8B
TMEM97 TOPBP1 TRAIP TRMT1 TRPV1 TSN TTC4 TTK TUBA8 TYRO3 UBA2 UBE2I UBR7 URB1 URB2 USP53 UTP18 VPS13B VPS45 XRCC1 YIPF4 ZBED5 ZNF180 ZNF702P ZW10
